Set: CPC012 SKB 24H-BRD-K81795824-10.0
Species: Homo sapiens
Database: Enrichr library LINCS L1000 Chem Pert
Set type: genes differentially expressed after treatment with a drug or compound
Resource: https://clue.io/

Up-regulated or higher (56):
- H2BC8 (H2B clustered histone 8)
- CMAS (cytidine monophosphate N-acetylneuraminic acid synthetase)
- GOLGA1 (golgin A1)
- BBS7 (Bardet-Biedl syndrome 7)
- ALDH3A2 (aldehyde dehydrogenase 3 family member A2)
- KCNK7 (potassium two pore domain channel subfamily K member 7)
- NQO2 (N-ribosyldihydronicotinamide:quinone dehydrogenase 2)
- CEP135 (centrosomal protein 135)
- IGHM (immunoglobulin heavy constant mu)
- CHEK1 (checkpoint kinase 1)
- CETN1 (centrin 1)
- ADH5 (alcohol dehydrogenase 5 (class III), chi polypeptide)
- PTN (pleiotrophin)
- PREPL (prolyl endopeptidase like)
- TRAPPC3 (trafficking protein particle complex subunit 3)
- NKAPD1 (NKAP domain containing 1)
- FLJ42627 (uncharacterized LOC645644)
- EOLA1 (endothelium and lymphocyte associated ASCH domain 1)
- COL1A1 (collagen type I alpha 1 chain)
- CDC14B (cell division cycle 14B)
- NOX4 (NADPH oxidase 4)
- STIMATE (STIM activating enhancer)
- SMYD3 (SET and MYND domain containing 3)
- COLGALT2 (collagen beta(1-O)galactosyltransferase 2)
- MTCL1 (microtubule crosslinking factor 1)
- FAIM (Fas apoptotic inhibitory molecule)
- GUCY1B1 (guanylate cyclase 1 soluble subunit beta 1)
- CASP6 (caspase 6)
- GTF2H3 (general transcription factor IIH subunit 3)
- HUNK (hormonally up-regulated Neu-associated kinase)
- RREB1 (ras responsive element binding protein 1)
- BIRC2 (baculoviral IAP repeat containing 2)
- RPA1 (replication protein A1)
- ADCY9 (adenylate cyclase 9)
- CYB5R2 (cytochrome b5 reductase 2)
- NPEPL1 (aminopeptidase like 1)
- HSPA13 (heat shock protein family A (Hsp70) member 13)
- DPP3 (dipeptidyl peptidase 3)
- CEP164 (centrosomal protein 164)
- PDGFRA (platelet derived growth factor receptor alpha)
- ZNF83 (zinc finger protein 83)
- RRP8 (ribosomal RNA processing 8)
- ALDH3B1 (aldehyde dehydrogenase 3 family member B1)
- KCNB1 (potassium voltage-gated channel subfamily B member 1)
- CDC25B (cell division cycle 25B)
- GHR (growth hormone receptor)
- NOTCH1 (notch receptor 1)
- GRN (granulin precursor)
- FAM149B1 (family with sequence similarity 149 member B1)
- RBM15B (RNA binding motif protein 15B)
- AKT1 (AKT serine/threonine kinase 1)
- PPP1R17 (protein phosphatase 1 regulatory subunit 17)
- DDX28 (DEAD-box helicase 28)
- ZNF821 (zinc finger protein 821)
- KLHL21 (kelch like family member 21)
- DUSP3 (dual specificity phosphatase 3)

Down-regulated or lower (9):
CIB2, MACF1, ASMT, ARHGAP35, AP3S2, EVA1B, IER3IP1, BAD, BABAM2
